Gene set: Chlorhexidine (diacetate)_A549
Species: Homo sapiens
Database: Harmonizome dataset Tahoe Therapeutics Tahoe 100M Perturbation Atlas
Description: Chlorhexidine (diacetate) perturbation in A549 cell line (Tahoe Therapeutics)
Set type: drug perturbation
Association: gene-drug perturbation associations by differential expression of gene following drug perturbation
Measurement: gene expression by RNA-seq

Increased expression (100):
SMAD3, ARHGAP26, SPTBN1, CRIM1, PDE10A, CYP24A1, DGKD, TRIO, FAM107B, SERPINE1, RASA2, NAMPT, KLF7, DCBLD2, STAT1, ITGA2, CMIP, IMMP2L, NAV2, FNDC3B, RTN4, NRIP1, TXNRD1, HIF1A, ASPH,
MYH9, KIRREL3, TM4SF1, BCL2L1, RPL23, HNRNPA2B1, TNIP1, ITGB1, AGFG1, RPL37A, ITGB5, ABTB2, CEMIP, OSMR, SAMD4A, FLNB, SMYD3, ZFAND6, ANKRD28, AOPEP, SHB, DSCAM, HNRNPA1, SMURF1, RPS19,
PDE8A, RPL26, HERC1, TGM2, RPL13A, APP, ANKRD33B, GPRIN3, DDX60L, VEZT, RPS12, LAMC1, CA8, ANKRD11, SBF2, GPCPD1, GRAMD1B, WWC1, MKI67, NAP1L1, THSD4, PALM2AKAP2, CD59, MT2A, KDM7A,
B4GALT5, HNRNPH1, LGR4, BMAL2, NUP58, YEATS2, JAK1, PRKCE, ANGPTL4, RPS3, NCKAP1, PRELID2, USP9X, SIPA1L3, FLNA, FMNL2, DST, RPS7, KLF6, OGA, TGFBI, KIFC3, WWOX, FOXP1, PLOD2

Decreased expression (100):
- IGFBP3 (insulin like growth factor binding protein 3)
- NDRG1 (N-myc downstream regulated 1)
- GAPDH (glyceraldehyde-3-phosphate dehydrogenase)
- HSP90B1 (heat shock protein 90 beta family member 1)
- PDE4D (phosphodiesterase 4D)
- AKAP12 (A-kinase anchoring protein 12)
- HSPA5 (heat shock protein family A (Hsp70) member 5)
- ZSWIM6 (zinc finger SWIM-type containing 6)
- FTH1 (ferritin heavy chain 1)
- VCL (vinculin)
- ALCAM (activated leukocyte cell adhesion molecule)
- EFNA5 (ephrin A5)
- ARIH1 (ariadne RBR E3 ubiquitin protein ligase 1)
- FTL (ferritin light chain)
- PKM (pyruvate kinase M1/2)
- INTS6 (integrator complex subunit 6)
- PRKCA (protein kinase C alpha)
- P4HB (prolyl 4-hydroxylase subunit beta)
- VIM (vimentin)
- ZCCHC7 (zinc finger CCHC-type containing 7)
- ERRFI1 (ERBB receptor feedback inhibitor 1)
- EGFR (epidermal growth factor receptor)
- ACTG1 (actin gamma 1)
- STC1 (stanniocalcin 1)
- BTG1 (BTG anti-proliferation factor 1)
- HMGA2 (high mobility group AT-hook 2)
- GFPT1 (glutamine--fructose-6-phosphate transaminase 1)
- ERN1 (endoplasmic reticulum to nucleus signaling 1)
- EGR1 (early growth response 1)
- CD55 (CD55 molecule (Cromer blood group))
- PTGS2 (prostaglandin-endoperoxide synthase 2)
- FBXO11 (F-box protein 11)
- IQGAP1 (IQ motif containing GTPase activating protein 1)
- CANX (calnexin)
- GOLGB1 (golgin B1)
- AUTS2 (activator of transcription and developmental regulator AUTS2)
- CXCL8 (C-X-C motif chemokine ligand 8)
- HDLBP (high density lipoprotein binding protein)
- AADAC (arylacetamide deacetylase)
- SP100 (SP100 nuclear body protein)
- WASF2 (WASP family member 2)
- PDLIM5 (PDZ and LIM domain 5)
- CA12 (carbonic anhydrase 12)
- EIF1 (eukaryotic translation initiation factor 1)
- SQSTM1 (sequestosome 1)
- MORF4L2 (mortality factor 4 like 2)
- SEC31A (SEC31 homolog A, COPII component)
- COPA (coat protein complex I subunit alpha)
- DUSP16 (dual specificity phosphatase 16)
- SCD (stearoyl-CoA desaturase)
- IARS1 (isoleucyl-tRNA synthetase 1)
- RRBP1 (ribosome binding protein 1)
- PALLD (palladin, cytoskeletal associated protein)
- ABL2 (ABL proto-oncogene 2, non-receptor tyrosine kinase)
- ACBD3 (acyl-CoA binding domain containing 3)
- GOLGA4 (golgin A4)
- ST6GAL2 (ST6 beta-galactoside alpha-2,6-sialyltransferase 2)
- DOCK5 (dedicator of cytokinesis 5)
- MYADM (myeloid associated differentiation marker)
- SLCO1B3-SLCO1B7 (SLCO1B3-SLCO1B7 readthrough)
- HERC4 (HECT and RLD domain containing E3 ubiquitin protein ligase 4)
- BZW1 (basic leucine zipper and W2 domains 1)
- ZFP36L1 (ZFP36 like 1 zinc finger CCCH-type)
- IGFBP4 (insulin like growth factor binding protein 4)
- PHLDB2 (pleckstrin homology like domain family B member 2)
- RHCG (Rh family C glycoprotein)
- ATP1B1 (ATPase Na+/K+ transporting subunit beta 1)
- TCIM (transcriptional and immune response regulator)
- MKLN1 (muskelin 1)
- COPB1 (coat protein complex I subunit beta 1)
- RAB1A (RAB1A, member RAS oncogene family)
- EHBP1 (EH domain binding protein 1)
- TMEM263 (transmembrane protein 263)
- SRP54 (signal recognition particle 54)
- ZBTB20 (zinc finger and BTB domain containing 20)
- FNIP1 (folliculin interacting protein 1)
- CUX1 (cut like homeobox 1)
- LMAN1 (lectin, mannose binding 1)
- RPS6 (ribosomal protein S6)
- H1-0 (H1.0 linker histone)
- PTMA (prothymosin alpha)
- EIF4A1 (eukaryotic translation initiation factor 4A1)
- USP34 (ubiquitin specific peptidase 34)
- KRT81 (keratin 81)
- RND3 (Rho family GTPase 3)
- PNRC1 (proline rich nuclear receptor coactivator 1)
- RPS24 (ribosomal protein S24)
- KDM3A (lysine demethylase 3A)
- FOS (Fos proto-oncogene, AP-1 transcription factor subunit)
- FRMD6 (FERM domain containing 6)
- RAB7A (RAB7A, member RAS oncogene family)
- SPDYA (speedy/RINGO cell cycle regulator family member A)
- S100A10 (S100 calcium binding protein A10)
- FAM13A (family with sequence similarity 13 member A)
- TKT (transketolase)
- SOD2 (superoxide dismutase 2)
- ARF4 (ARF GTPase 4)
- HILPDA (hypoxia inducible lipid droplet associated)
- JUN (Jun proto-oncogene, AP-1 transcription factor subunit)
- VDAC1 (voltage dependent anion channel 1)
